Organism: Homo sapiens
Source: Harmonizome dataset Carcinogenome Chemical Perturbation Carcinogenicity Signatures
Set type: small molecule perturbation
Association: gene-small molecule perturbation associations by differential expression of gene following small molecule perturbation
Measurement: gene expression by L1000 assay

Increased expression (8):
- BZW2 (basic leucine zipper and W2 domains 2)
- KCTD5 (potassium channel tetramerization domain containing 5)
- SNAP25 (synaptosome associated protein 25)
- STK10 (serine/threonine kinase 10)
- EAPP (E2F associated phosphoprotein)
- ST3GAL5 (ST3 beta-galactoside alpha-2,3-sialyltransferase 5)
- MAMLD1 (mastermind like domain containing 1)
- DDX10 (DEAD-box helicase 10)

Decreased expression (5):
- NPDC1 (neural proliferation, differentiation and control 1)
- KIF14 (kinesin family member 14)
- DSG2 (desmoglein 2)
- G3BP1 (G3BP stress granule assembly factor 1)
- LOC112694756 (uncharaterized LOC112694756)

Set: CRCGN016_MCF10A.TP53.M_24H:F21
benzo(a)pyrene 10.77 um perturbation at 24 h in MCF10A.TP53.M (Carcinogenome)
